Set: Reorganization Extremely Promoter-Promoter States GSE72164 1
Species: Mus musculus
Database: Enrichr library RNAseq Automatic GEO Signatures Mouse
Study: GSE72164
Set type: genes differentially expressed between conditions of a GEO RNA-seq study

Up-regulated or higher (250):
1700013H16Rik 2510009E07Rik Aard Abcc5 Acox3 Acsbg3 Acsl6 Adgre5 Adrb3 Aebp2 Ahcyl2 AI464131 Aim2 Ak4 Aldh1l1 Anxa4 Apobec2 Apol6 Aqp3 Arhgap44 Arhgef10l Arhgef18 Arih2 Aspa Ass1
Bach1 Bahd1 Bcat1 Bcl2l14 Bdh1 Bhmt Bhmt2 Bmi1 C130074G19Rik Ca13 Cadps2 Calcoco2 Calr4 Camk1d Camk2b Cap2 Ccdc141 Cd80 Cd84 Cdc42ep3 Cdkn1a Cdx1 Ckb Cox7a1 Cpt1a
Crxos Cryge Cstb Ctsc Cttnbp2 Dazl Ddhd1 Ddr2 Dennd2c Dhx32 Dmgdh Dmrtc1c1 Dnajc6 Dnase2a Dpp4 Dppa2 Ehhadh Eif2b5 Elf3 Elf4 Epb41l4b Eps8 Erbin Etnk1 Fam161a
Ffar2 Fig4 Fkbp6 G430049J08Rik Gabarapl2 Galnt16 Galnt6 Ggcx Gjb3 Gna13 Gpat2 Gpx1 Grhl3 Gss Gstp2 Gsr Herc3 Hspb8 Id4 Idh1 Il6ra Ildr1 Inpp5d Irx2 Itpka
Jak3 Jakmip1 Jam2 Kank3 Kat2b Kcnj12 Kdm3a Klf8 Klhl22 Klhl42 Ksr1 Lama3 Lonrf2 Lpar1 Lrig1 Lrrc15 Ly6a M1ap Macroh2a1 Man2a1 Mdfic Med12l Meis2 Mitf Mpc1
Mt2 Myof Myom3 Nacc2 Nckap1l Nefh Neo1 Nlrp4f Nqo1 Nt5dc3 Ntrk3 Nuggc Oas1a Ocln Osm Parm1 Patl2 Pcdh19 Pcsk6 Pde8a Pdp2 Ggt1 Pgpep1 Phf11d Pik3r1
Pik3r3 Pkd2l1 Pkn1 Pla1a Plagl1 Plekha2 Plekhf1 Plekhg1 Plekhh1 Pnma5 Ppp2r2c Pramel14 Pramel30 Pramel3b Pramel56 Pramel6 Pramel7 Prdm14 Prickle2 Prrt3 Prss35 Ptges Ptprj Pygb Qpct
Rab11fip4 Rab11fip5 Rab43 Rasgef1a Reep1 Rnf181 Rnf213 Rpl10l Rtkn Sall3 Sash3 Scd1 Spic Sh2d4a Sh3tc1 Siah2 Sirpa Six1 Six4 Slc15a1 Slc25a20 Slc27a3 Slc35g1 Slc37a2 Slc39a11
Slfn8 Smtnl2 Snx20 Snx25 Sohlh2 Sp6 Sqstm1 Srxn1 St8sia6 Tada3 Tbc1d24 Tbc1d8 Me1 Tcl1 Tdrp Tex15 Tex19.1 Tm9sf5 Tmc7 Tmem229b Tmem231 Tmem43 Tmem50b Tnfrsf8 Lcp1
Tradd Trim16 Trim7 Tuba3a Tuba3b Txnrd3 Uap1l1 Uba1y Usp46 Washc2 Wdr91 Xlr3a Xlr3c Xlr4a Xlr5a Xlr5b Zc3hav1 Zfp282 Zfp516 Zfp775 Zfp800 Zfp961 Znrf2 Zxdc Zyg11a

Down-regulated or lower (250):
Acsl5, Adam23, Adamts1, Adamts6, Adgrl2, Agpat4, Amot, Ankrd1, Anxa2, Anxa3, Apln, Aplnr, Arhgap29, Arl4c, Armcx2, Arrb1, Atp1a3, Atp6v0a4, Atxn1l, AU015836, Axl, Bag2, Basp1, BC023829, Bex1,
Bltp1, Bmp1, Bmp4, Bmp5, Bnip3, Ca2, Ca4, Capn2, Cav1, Cav2, Ccn1, Ccn4, Cd44, Cd59a, Cdkn1c, Clcn5, Cldn6, Clstn3, Clu, Cnn2, Coch, Col18a1, Col1a1, Col1a2, Col3a1,
Colec12, Ctnnal1, Cyp26a1, Dbn1, Ddr1, Ddx25, Dnmt3b, Dnmt3l, Dpysl3, Dsc2, Dusp4, Dusp6, Ece1, Efnb2, Egfr, Emb, Eno1, Enox1, Enpp2, Enpp3, Epcam, Epha1, Ephx2, Erap1, Esrp1,
Ets1, Evc, Fabp5, Fgf15, Fgf17, Fgf5, Fgf8, Fgfr2, Fkbp10, Flnc, Fosl2, Foxp1, Frem2, Fst, Fstl1, Fzd7, Gap43, Gbp2, Gbp3, Ghr, Gja1, Gldc, Gm6166, Gng2, Gpc3,
Gpm6a, Gpr37, Grb10, Grhl2, Gsn, Has2, Hck, Hmga2, Hs6st2, Id1, Igf1r, Igf2, Igfbp3, Igfbp4, Igfbp5, Igsf10, Irs2, Itga8, Itpr1, Jmjd1c, Kcnj3, Kif1a, Kif21a, Klhl13, Klhl7,
Klk8, Krt18, Krt8, Lamb1, Lck, Ldha, Lefty1, Lhx1, Lin28a, Lin28b, Loxl2, Lpar4, Lpar6, Lpp, Lrp2, Lrrfip1, Mael, Megf10, Meioc, Mfap3l, Micu2, Mogat2, Mpdz, Mycn, Myrf,
Ncan, Myc, Nrp1, Nrp2, Id3, Otx2, Patj, Pbx1, Pcdh18, Pcdh7, Pclaf, Pdk1, Pdzd4, Peg10, Peg3, Perp, Phlda2, Phldb1, Piezo2, Pim2, Pkdcc, Pla2g12a, Plac8, Ppp4r4, Prickle1,
Prtg, Pwwp3b, Pxdn, Rcn3, RP23-325D10.3, S100a10, S100a6, Selenop, Sema3c, Sema3e, Sema5a, Sema6a, Serinc5, Sfn, Slc16a3, Slc1a3, Slc27a2, Slc29a1, Slc38a1, Slc38a2, Slc39a10, Slc39a14, Slc39a8, Slc7a7, Slit3,
Smarca1, Snrpn, Soat1, Sort1, Sox11, Sox4, Spata13, Spink1, Spn, Sprr2a2, Spry4, Sptbn2, Steap1, Stmn2, Sulf1, Syt11, T, Tagln, Tap2, Tasor2, Tcfl5, Tdrkh, Tgfb2, Tgm1, Thbs1,
Timm21, Timp3, Tmem119, Tmem47, Tmem88, Tnc, Tpm1, Tpm2, Trh, Trim44, Trim67, Tspan7, Ttyh3, Ufsp2, Unc5b, Usp11, Usp26, Vim, Vrtn, Wls, Wnt8a, Zfp334, Zfp423, Zfp462, Zic3
